# Fosfosal

Organism: Homo sapiens
Source: Enrichr library LINCS L1000 Chem Pert Consensus Sigs
Set type: genes differentially expressed after treatment with a drug or compound
Resource: https://maayanlab.cloud/sigcom-lincs/#/Download

Up-regulated or higher (249):
ACKR1, ACKR3, ACLY, ACTB, ACTG2, ADGRL4, ADH1B, ADIPOQ, ADIRF, AGTR1, AHCYL1, AHNAK2, AOC3, AQP1, ARHGAP29, ARHGEF10, ASAP2, ASF1B, ASPN, ASRGL1, ATP5IF1, AURKB, BCLAF1, BEX1, BTBD3,
C2CD5, CA12, CALCRL, CALD1, CARTPT, CASP10, CASP2, CBX5, CCDC86, CCN2, CD1B, CD1E, CD40, CD93, CD99, CDH5, CDK2AP1, CDR2L, CEP57, CFB, CHAC1, CHEK2, CHGA, CHGB, CHRNA3,
CIDEC, CIT, CLASP1, CLDN15, CNN1, COL15A1, COL18A1, COL1A2, COL3A1, CREB3L2, CRISP3, CSDE1, CXCL14, DACH1, DCHS1, DCN, DDX3Y, DDX60, DHRS11, DLC1, DPP4, E2F2, EDNRA, EIF1AY, EIF1B,
EMCN, EML1, EMX2, ENPEP, ESR1, EXOSC10, F3, FABP4, FBLN1, FBXL12, FBXL5, FGFR2, FHL1, FILIP1L, FLRT3, FOXM1, FRMD4B, GIMAP6, GJA1, GNAS, GPA33, GRIA2, GRK5, HEBP2, HERC5,
HOXC6, HSPG2, IARS2, ICMT, ID1, IFIT1, IFITM1, IL5RA, INA, INPP5A, INSM1, ITGA6, ITGA7, IVNS1ABP, JADE2, JMJD1C, KANK1, KCNK3, KDM5D, KDR, KIF5B, KLF5, LDOC1, LMO3, LOX,
LPL, LRP2, LRRC49, LRRN3, LSM5, LXN, MALL, MAP7, MECOM, MFAP5, MICAL2, MMRN1, MSLN, MT1M, MTMR11, MX1, MXRA5, MYH11, NEFH, NEFM, NELL2, NFATC1, NFKBIB, NINL, NMNAT2,
NOTCH3, NOVA1, NPR1, NPY, NR4A2, OAS3, OLFM1, PCDH9, PCK1, PCP4, PCSK1, PCSK2, PDGFD, PDZRN3, PER1, PGC, PKP1, PLA2G2A, PLAAT3, PLIN1, PLN, PLVAP, PLXNA2, PRDX2, PRPF8,
PRPH, PTGIS, PXMP2, RAC1, RARRES1, RASA4, RBBP8, RBP4, RBPMS, RCAN1, REG1A, REG1B, REG3A, RERE, RET, RGCC, RGS5, RNF167, RPS4Y1, RSAD2, RTN1, SCG2, SCGN, SEMA3B, SEMA3F,
SEZ6L2, SFRP1, SFRP4, SIAH2, SIK1, SLC10A2, SLC2A5, SLC30A1, SLIT2, SLPI, SMARCA1, SMTN, SNAP25, SORBS1, SPAG5, SPON1, SPRY1, SST, STMN2, STUB1, SUN1, SV2C, TAGLN, TAGLN3, TAL1,
TCIM, TENT5A, TFPI2, TIE1, TIMP4, TLK2, TMEM47, TNFAIP6, TNXB, TOB1, TPPP3, UBA6, USP1, USP7, UTRN, VWF, WEE1, YME1L1, ZBTB16, ZDHHC11, ZEB1, ZFP36L2, ZNF532, ZNF586

Down-regulated or lower (246):
SLC6A8, CST3, DDIT4, SC5D, RLN2, GPX1, LITAF, DMTF1, LSP1, SPR, KRT13, VAMP8, AREG, S100A7, TNFAIP8, S100A9, TBC1D4, HNMT, IL32, FST, TPD52, CDK14, FADS3, TYRP1, NPL,
TSC22D1, SCYL3, CCL19, PRKCQ, EZR, NDRG1, RHOB, ANKRD46, KRT18, DHRS7, CD52, FDFT1, MKNK1, ETNK1, MOXD1, BNIP3L, PKM, BAX, CPVL, AIM2, MSMO1, CCNB1, FADS1, ACTA1, ATP6V1C1,
SNX10, DACT1, PLEKHB1, RHCG, AMIGO2, DLD, SERPINE2, APBB2, CORO1A, TTN, SLC7A11, TCEAL9, PFN2, IL7R, HMG20B, TARP, CD9, RNF128, DHRS2, KMO, ACOX2, COMT, STK17A, SLC31A1, MAGEA6,
PON2, DYNLT3, DSG2, ALDOC, SAT1, CLDN10, SHROOM2, RCN1, PHLDA2, SDCBP, CD22, HMGCS1, AHSG, FTH1, CEMIP, HSD17B7, PAPSS2, ATXN1, ALDH5A1, CXCL10, CTTN, HSPA8, TFPI, PIR, TPST2,
RBM47, S100A8, CCL5, TGFA, PRKACB, PKIG, MAGEA3, IGFBP1, FABP7, CYP51A1, ABHD6, GTPBP8, HMGCR, NUP210, JARID2, BLVRB, KRT8, SERPINB9, SULT1A1, LGALS3, HMOX1, IPO13, DNAJA3, LBH, SERPINB1,
ENC1, SCD, GGH, CTSH, REEP5, MAGEA4, ST3GAL6, IL2RB, TNS3, APOBEC3G, SCNN1A, UBE2G2, BLNK, KRT7, FOXG1, APOBEC3B, CCR7, SULT1C2, TPM4, PRPF4, MAOB, CRP, MS4A1, C9, RAP2A,
PLIN3, NMU, PLXNA1, PLGRKT, POPDC3, ALB, RNF187, FUCA1, EPB41L4B, AKR1B10, MAGEA12, CCL20, APOC1, MYO5A, SPRR3, CX3CR1, FAS, BCL2A1, HTATIP2, RMDN1, GZMK, SQSTM1, TRIB3, TRIM2, GPR137B,
TNFRSF9, AK4, ZMAT3, NPIPB3, ITM2C, NSDHL, NQO1, IFNAR2, SLC1A1, S100P, BCHE, GLA, TCF7, DHCR24, AGA, SOCS1, MB, CXCL13, SATB2, PIK3CD, SQLE, IFI30, AQP9, ITGAV, HOMER1,
FN1, LPXN, RAB29, LCN2, GLDC, FPR1, CDKN1A, STEAP1, LGMN, SEL1L3, GPX2, TRIB2, EPHX1, SMC1A, ALCAM, KLRK1, SHTN1, RRAGD, CSTA, IL17RB, PPP1R3C, PRAME, ATP6V1A, MAGEA1, TRAF1,
COPS7A, UGT2B15, CAMK2N1, DIPK1A, SLC2A3, COL9A3, TPST1, VDAC1, IGFBP2, ENO2, BIRC3, CA2, NIT2, PEG3, NOTCH2NLA, MAMLD1, ANXA6, CST7, TMEM63A, SPON2, PHLDA1
